Set: BRD-K10882151_BO2 (inhibits RAD51)_U937_6.0_h_40.0_um
Species: Homo sapiens
Database: Harmonizome dataset LINCS L1000 CMAP Signatures of Differentially Expressed Genes for Small Molecules
Set type: small molecule perturbation
Association: gene-small molecule associations by differential expression of gene following small molecule perturbation
Measurement: gene expression by L1000 assay

Increased expression (71):
- ACAA2 (acetyl-CoA acyltransferase 2)
- ZSCAN18 (zinc finger and SCAN domain containing 18)
- DDX3Y (DEAD-box helicase 3 Y-linked)
- DUSP1 (dual specificity phosphatase 1)
- IL1R2 (interleukin 1 receptor type 2)
- ETNPPL (ethanolamine-phosphate phospho-lyase)
- TPP1 (tripeptidyl peptidase 1)
- PSAP (prosaposin)
- EIF1AY (eukaryotic translation initiation factor 1A Y-linked)
- H2AC6 (H2A clustered histone 6)
- CPE (carboxypeptidase E)
- CFD (complement factor D)
- BAG3 (BAG cochaperone 3)
- RGS5 (regulator of G protein signaling 5)
- BASP1 (brain abundant membrane attached signal protein 1)
- SAP30 (Sin3A associated protein 30)
- IFI27 (interferon alpha inducible protein 27)
- ERBB4 (erb-b2 receptor tyrosine kinase 4)
- AUTS2 (activator of transcription and developmental regulator AUTS2)
- ENPP1 (ectonucleotide pyrophosphatase/phosphodiesterase 1)
- QDPR (quinoid dihydropteridine reductase)
- SPAG5 (sperm associated antigen 5)
- ABCG2 (ATP binding cassette subfamily G member 2 (JR blood group))
- SLC4A4 (solute carrier family 4 member 4)
- WSB1 (WD repeat and SOCS box containing 1)
- TFPI (tissue factor pathway inhibitor)
- PAPSS2 (3'-phosphoadenosine 5'-phosphosulfate synthase 2)
- NRIP1 (nuclear receptor interacting protein 1)
- FTH1 (ferritin heavy chain 1)
- ALDH6A1 (aldehyde dehydrogenase 6 family member A1)
- SH3BGRL (SH3 domain binding glutamate rich protein like)
- SYT1 (synaptotagmin 1)
- CYBA (cytochrome b-245 alpha chain)
- ALDH2 (aldehyde dehydrogenase 2 family member)
- CCNG2 (cyclin G2)
- SPATA7 (spermatogenesis associated 7)
- CBS (cystathionine beta-synthase)
- AQP9 (aquaporin 9)
- HBP1 (HMG-box transcription factor 1)
- NEAT1 (nuclear paraspeckle assembly transcript 1)
- TLR4 (toll like receptor 4)
- HSPA6 (heat shock protein family A (Hsp70) member 6)
- FGFR1 (fibroblast growth factor receptor 1)
- HSPA1A (heat shock protein family A (Hsp70) member 1A)
- KCNJ2 (potassium inwardly rectifying channel subfamily J member 2)
- TYROBP (transmembrane immune signaling adaptor TYROBP)
- CPVL (carboxypeptidase vitellogenic like)
- CLU (clusterin)
- TENT5A (terminal nucleotidyltransferase 5A)
- UGT2B17 (UDP glucuronosyltransferase family 2 member B17)
- COL3A1 (collagen type III alpha 1 chain)
- GRN (granulin precursor)
- PLEKHA5 (pleckstrin homology domain containing A5)
- PRKCI (protein kinase C iota)
- AKR1C3 (aldo-keto reductase family 1 member C3)
- PLIN2 (perilipin 2)
- NOVA1 (NOVA alternative splicing regulator 1)
- ANK3 (ankyrin 3)
- 1060P11.3
- SERPINA1 (serpin family A member 1)
- PCK2 (phosphoenolpyruvate carboxykinase 2, mitochondrial)
- TPBG (trophoblast glycoprotein)
- NAP1L3 (nucleosome assembly protein 1 like 3)
- C14orf132 (chromosome 14 open reading frame 132)
- HMOX1 (heme oxygenase 1)
- RAB21 (RAB21, member RAS oncogene family)
- PLBD1 (phospholipase B domain containing 1)
- DMXL2 (Dmx like 2)
- ACKR3 (atypical chemokine receptor 3)
- BNIP3L (BCL2 interacting protein 3 like)
- SUV39H1 (SUV39H1 histone lysine methyltransferase)

Decreased expression (98):
RNF138, PHLDA2, UGCG, RRP12, PLAC8, KRT15, GOLM1, MAGEA3, NUP85, DUSP4, TMEM87A, SRSF7, POU2AF1, FJX1, TFB2M, TGFBR2, EXOSC4, EIF1AX, EGR3, SYNE3, DPH2, ELOVL5, SRPX, TCF4, IGHM,
RAC2, BAMBI, NOP2, LPL, CDC25A, CTPS1, GDF15, LRRC59, HHEX, RAB38, HPGD, FBLN1, CCN1, FAM3C, ST6GAL1, HBEGF, ADO, DUSP5, PNP, SPEN, CCL2, TIMM17A, CCDC86, KRT23, DDX21,
XBP1, YRDC, GNAS, ZDHHC6, NOLC1, CD200, SLC25A32, NNMT, FCMR, HOXC6, MAGEA6, MYC, GNL3, FOSL1, MOXD1, C3, CYP4B1, SERPINE2, CEBPZ, C1orf116, VDR, PPRC1, LAPTM4B, SLC30A1, TIMP3,
PEA15, PANK3, CCND3, DUSP6, CCL21, PPIF, CCL20, DCN, LEF1, PLAT, GABRE, RPIA, CD44, PRAME, MAFF, TFRC, EMP1, CTSH, TNC, NOP16, CD69, CCL19, GTPBP4
